Organism: Homo sapiens
Source: Harmonizome dataset LINCS L1000 CMAP Signatures of Differentially Expressed Genes for Small Molecules
Set type: small molecule perturbation
Association: gene-small molecule associations by differential expression of gene following small molecule perturbation
Measurement: gene expression by L1000 assay

Increased expression (133):
- 1060P11.3
- ABAT (4-aminobutyrate aminotransferase)
- ABCG1 (ATP binding cassette subfamily G member 1)
- ACKR3 (atypical chemokine receptor 3)
- ADD3 (adducin 3)
- ALDH2 (aldehyde dehydrogenase 2 family member)
- ANO10 (anoctamin 10)
- ANXA4 (annexin A4)
- ARL6IP5 (ARF like GTPase 6 interacting protein 5)
- ARMCX3 (armadillo repeat containing X-linked 3)
- ARMCX6 (armadillo repeat containing X-linked 6)
- ASAH1 (N-acylsphingosine amidohydrolase 1)
- ATP9A (ATPase phospholipid transporting 9A)
- AUH (AU RNA binding methylglutaconyl-CoA hydratase)
- BBS1 (Bardet-Biedl syndrome 1)
- BDH2 (3-hydroxybutyrate dehydrogenase 2)
- BEX4 (brain expressed X-linked 4)
- BNIP3L (BCL2 interacting protein 3 like)
- CA12 (carbonic anhydrase 12)
- CALCOCO1 (calcium binding and coiled-coil domain 1)
- CAT (catalase)
- CCNG2 (cyclin G2)
- CDC50B (cell division cycle 50 P4-ATPase accessory subunit B)
- CDH1 (cadherin 1)
- CES2 (carboxylesterase 2)
- CITED2 (Cbp/p300 interacting transactivator with ED-rich tail 2)
- CRYAB (crystallin alpha B)
- CRYL1 (crystallin lambda 1)
- DDAH2 (DDAH family member 2, ADMA-independent)
- DDX17 (DEAD-box helicase 17)
- DDX3Y (DEAD-box helicase 3 Y-linked)
- DECR1 (2,4-dienoyl-CoA reductase 1)
- DEFB1 (defensin beta 1)
- DEPTOR (DEP domain containing MTOR interacting protein)
- DKK3 (dickkopf Wnt signaling pathway inhibitor 3)
- EFNA1 (ephrin A1)
- EGFL6 (EGF like domain multiple 6)
- EIF1AY (eukaryotic translation initiation factor 1A Y-linked)
- ERBB2 (erb-b2 receptor tyrosine kinase 2)
- ERBB3 (erb-b2 receptor tyrosine kinase 3)
- FABP4 (fatty acid binding protein 4)
- FAM13A (family with sequence similarity 13 member A)
- FBN2 (fibrillin 2)
- FGFR2 (fibroblast growth factor receptor 2)
- FHL1 (four and a half LIM domains 1)
- FOXO4 (forkhead box O4)
- GOLPH3L (golgi phosphoprotein 3 like)
- GPC4 (glypican 4)
- GPRC5B (G protein-coupled receptor class C group 5 member B)
- GSN (gelsolin)
- H2AC6 (H2A clustered histone 6)
- H2BC5 (H2B clustered histone 5)
- HBP1 (HMG-box transcription factor 1)
- HLA-E (major histocompatibility complex, class I, E)
- HMGCL (3-hydroxy-3-methylglutaryl-CoA lyase)
- HMGCS2 (3-hydroxy-3-methylglutaryl-CoA synthase 2)
- HMOX1 (heme oxygenase 1)
- IDH1 (isocitrate dehydrogenase (NADP(+)) 1)
- IFI6 (interferon alpha inducible protein 6)
- IGBP1 (immunoglobulin binding protein 1)
- INAVA (innate immunity activator)
- KCNJ16 (potassium inwardly rectifying channel subfamily J member 16)
- KCNMA1 (potassium calcium-activated channel subfamily M alpha 1)
- KLF5 (KLF transcription factor 5)
- KLHL24 (kelch like family member 24)
- KRT14 (keratin 14)
- KRT23 (keratin 23)
- LAMP2 (lysosome associated membrane protein 2)
- LY75 (lymphocyte antigen 75)
- LZTS3 (leucine zipper tumor suppressor family member 3)
- MAF (MAF bZIP transcription factor)
- MAOA (monoamine oxidase A)
- MECOM (MDS1 and EVI1 complex locus)
- MKRN1 (makorin ring finger protein 1)
- MVP (major vault protein)
- NBR1 (NBR1 autophagy cargo receptor)
- NDRG1 (N-myc downstream regulated 1)
- NMRK1 (nicotinamide riboside kinase 1)
- NPC2 (NPC intracellular cholesterol transporter 2)
- NUPR1 (nuclear protein 1, transcriptional regulator)
- OPTN (optineurin)
- ORAI3 (ORAI calcium release-activated calcium modulator 3)
- PBLD (phenazine biosynthesis like protein domain containing)
- PBXIP1 (PBX homeobox interacting protein 1)
- PCK1 (phosphoenolpyruvate carboxykinase 1)
- PDCD4 (programmed cell death 4)
- PDZK1IP1 (PDZK1 interacting protein 1)
- PIK3IP1 (phosphoinositide-3-kinase interacting protein 1)
- PLCB4 (phospholipase C beta 4)
- PLPP3 (phospholipid phosphatase 3)
- PPIC (peptidylprolyl isomerase C)
- PROS1 (protein S)
- PRSS8 (serine protease 8)
- PRUNE2 (prune homolog 2 with BCH domain)
- PSMB8 (proteasome 20S subunit beta 8)
- PTPRK (protein tyrosine phosphatase receptor type K)
- RAB13 (RAB13, member RAS oncogene family)
- RAB40B (RAB40B, member RAS oncogene family)
- RAB9A (RAB9A, member RAS oncogene family)
- RALGPS1 (Ral GEF with PH domain and SH3 binding motif 1)
- RARRES1 (retinoic acid receptor responder 1)
- RBKS (ribokinase)
- RBM47 (RNA binding motif protein 47)
- RETREG1 (reticulophagy regulator 1)
- RPS4Y1 (ribosomal protein S4 Y-linked 1)
- RRAGD (Ras related GTP binding D)
- SCGB2A1 (secretoglobin family 2A member 1)
- SEL1L3 (SEL1L family member 3)
- SELENBP1 (selenium binding protein 1)
- SELENOP (selenoprotein P)
- SESN1 (sestrin 1)
- SH3BGRL (SH3 domain binding glutamate rich protein like)
- SH3YL1 (SH3 and SYLF domain containing 1)
- SLC3A1 (solute carrier family 3 member 1)
- SOX4 (SRY-box transcription factor 4)
- SPINK1 (serine peptidase inhibitor Kazal type 1)
- ST6GALNAC2 (ST6 N-acetylgalactosaminide alpha-2,6-sialyltransferase 2)
- SULT1C2 (sulfotransferase family 1C member 2)
- SYF2 (SYF2 pre-mRNA splicing factor)
- TMPRSS3 (transmembrane serine protease 3)
- TPP1 (tripeptidyl peptidase 1)
- TRIM2 (tripartite motif containing 2)
- TSC22D3 (TSC22 domain family member 3)
- TTC3 (tetratricopeptide repeat domain 3)
- TTC39A (tetratricopeptide repeat domain 39A)
- TUSC3 (tumor suppressor candidate 3)
- VAT1 (vesicle amine transport 1)
- VIM (vimentin)
- VTCN1 (V-set domain containing T cell activation inhibitor 1)
- WDTC1 (WD and tetratricopeptide repeats 1)
- WIPI1 (WD repeat domain, phosphoinositide interacting 1)
- WLS (Wnt ligand secretion mediator)
- YPEL5 (yippee like 5)

Decreased expression (114):
ADORA2B, ADRM1, ANKRD10, ASNS, ATAD2, BIRC5, BLMH, BOP1, CCDC86, CCNA2, CCNB1, CDC25A, CDC6, CDCA4, CDK1, CEMIP, CENPA, CENPU, CEP55, CHEK1, CKLF, COL15A1, CX3CR1, DBF4, DDX21,
DDX39A, DHFR, DKK1, DSCC1, DTL, DUSP2, DUSP6, ECT2, EGR2, EIF5A, ELOVL6, EMP1, ENC1, EREG, FAM216A, FASN, FEN1, FOSL1, GAL, GINS1, GINS2, HPRT1, HSPA14, HSPA8, IER3,
IFRD2, IMP4, KLHL7, LOXL1, MAD2L1, MCAM, MCM10, MCM3, MCM4, MCM5, MCM6, MCM7, MELK, MYBL1, MYBL2, MYC, NDC1, NME1, NOLC1, NOP16, NPM3, ODC1, OIP5, P2RX5, PAICS,
PAX5, PBK, PHLDA1, PHLDA2, PLK1, PNO1, POLD2, POLE2, POLR1G, POLR3G, PRIM1, PRMT1, PSMA2, PTGS2, PUS7, RAD23B, RAD51, RANBP1, RFC3, RRM2, RRS1, S100P, SERPIND1, SHCBP1, SKP2,
SLC25A32, SPC25, SRM, THBS1, TIPIN, TM4SF1, TMPO, TRIP13, TUBB2A, TYMS, UBE2S, UCK2, UPP1, XIST

Gene list: BRD-K56343971_vemurafenib_HT29_24_h_3.33_um
